# Up-regulated Genes In Cerebellum Of Dox Treated FRDAkd Mice At 12 Wk GSE98790

Organism: Homo sapiens
Source: Enrichr library HDSigDB Human 2021
Set type: gene signatures collected for Huntington's disease research
Resource: https://www.hdinhd.org/

Genes (11):
- ALDH1L1 (aldehyde dehydrogenase 1 family member L1)
- APOC1 (apolipoprotein C1)
- CAV1 (caveolin 1)
- CRIP2 (cysteine rich protein 2)
- FBXL3 (F-box and leucine rich repeat protein 3)
- HBA1 (hemoglobin subunit alpha 1)
- HBA2 (hemoglobin subunit alpha 2)
- HSPA2 (heat shock protein family A (Hsp70) member 2)
- IDH2 (isocitrate dehydrogenase (NADP(+)) 2)
- SLCO1C1 (solute carrier organic anion transporter family member 1C1)
- VCAM1 (vascular cell adhesion molecule 1)

Study: GSE98790
